BRD-K42918627_GSK-2126458_SKBR3_24_h_3.33_um
Homo sapiens, Harmonizome dataset LINCS L1000 CMAP Signatures of Differentially Expressed Genes for Small Molecules

Set type: small molecule perturbation
Association: gene-small molecule associations by differential expression of gene following small molecule perturbation
Measurement: gene expression by L1000 assay

Increased expression (115):
- KDM3A (lysine demethylase 3A)
- IDS (iduronate 2-sulfatase)
- MAP1LC3B (microtubule associated protein 1 light chain 3 beta)
- TFAP2A (transcription factor AP-2 alpha)
- SPTLC2 (serine palmitoyltransferase long chain base subunit 2)
- 1060P11.3
- CYTH1 (cytohesin 1)
- CBLB (Cbl proto-oncogene B)
- CD55 (CD55 molecule (Cromer blood group))
- NCK2 (NCK adaptor protein 2)
- SRGN (serglycin)
- CEACAM6 (CEA cell adhesion molecule 6)
- FOXO3 (forkhead box O3)
- DENND1B (DENN domain containing 1B)
- LAMP2 (lysosome associated membrane protein 2)
- CDK7 (cyclin dependent kinase 7)
- TNIP1 (TNFAIP3 interacting protein 1)
- IL32 (interleukin 32)
- MTUS1 (microtubule associated scaffold protein 1)
- TGIF1 (TGFB induced factor homeobox 1)
- TIMP2 (TIMP metallopeptidase inhibitor 2)
- MVP (major vault protein)
- QPCT (glutaminyl-peptide cyclotransferase)
- HLA-E (major histocompatibility complex, class I, E)
- HMOX1 (heme oxygenase 1)
- RAB11FIP1 (RAB11 family interacting protein 1)
- SLC2A10 (solute carrier family 2 member 10)
- TPBG (trophoblast glycoprotein)
- OPTN (optineurin)
- PTX3 (pentraxin 3)
- PRAME (PRAME nuclear receptor transcriptional regulator)
- NMI (N-myc and STAT interactor)
- PHLDA1 (pleckstrin homology like domain family A member 1)
- GPR137B (G protein-coupled receptor 137B)
- YPEL5 (yippee like 5)
- HBP1 (HMG-box transcription factor 1)
- CDKN1B (cyclin dependent kinase inhibitor 1B)
- MAFF (MAF bZIP transcription factor F)
- CST1 (cystatin SN)
- DUSP4 (dual specificity phosphatase 4)
- PNRC1 (proline rich nuclear receptor coactivator 1)
- ANXA1 (annexin A1)
- ST6GALNAC2 (ST6 N-acetylgalactosaminide alpha-2,6-sialyltransferase 2)
- BACE2 (beta-secretase 2)
- TSPAN1 (tetraspanin 1)
- TIPARP (TCDD inducible poly(ADP-ribose) polymerase)
- STAT6 (signal transducer and activator of transcription 6)
- GFOD1 (Gfo/Idh/MocA-like oxidoreductase domain containing 1)
- PSMB8 (proteasome 20S subunit beta 8)
- CAV1 (caveolin 1)
- RASGRP1 (RAS guanyl releasing protein 1)
- P2RX4 (purinergic receptor P2X 4)
- KLF2 (KLF transcription factor 2)
- HECA (HECA ribonucleoprotein granule regulator)
- RIOK3 (RIO kinase 3)
- CLDN10 (claudin 10)
- CDK19 (cyclin dependent kinase 19)
- LGALS1 (galectin 1)
- EEF1A2 (eukaryotic translation elongation factor 1 alpha 2)
- GLRX (glutaredoxin)
- LCN2 (lipocalin 2)
- VPS28 (VPS28 subunit of ESCRT-I)
- SAT1 (spermidine/spermine N1-acetyltransferase 1)
- KYNU (kynureninase)
- KLHL24 (kelch like family member 24)
- ADGRE5 (adhesion G protein-coupled receptor E5)
- MXI1 (MAX interactor 1, dimerization protein)
- NR4A2 (nuclear receptor subfamily 4 group A member 2)
- IGBP1 (immunoglobulin binding protein 1)
- KLF7 (KLF transcription factor 7)
- GDF15 (growth differentiation factor 15)
- SH3GLB1 (SH3 domain containing GRB2 like, endophilin B1)
- ERO1A (endoplasmic reticulum oxidoreductase 1 alpha)
- TRIM2 (tripartite motif containing 2)
- BTG2 (BTG anti-proliferation factor 2)
- TOM1L1 (target of myb1 like 1 membrane trafficking protein)
- WNT5A (Wnt family member 5A)
- JUN (Jun proto-oncogene, AP-1 transcription factor subunit)
- FOXD1 (forkhead box D1)
- ARHGEF3 (Rho guanine nucleotide exchange factor 3)
- DARS1 (aspartyl-tRNA synthetase 1)
- RHOBTB3 (Rho related BTB domain containing 3)
- PIK3IP1 (phosphoinositide-3-kinase interacting protein 1)
- XIST (X inactive specific transcript)
- SP140L (SP140 like nuclear body protein)
- CRYBG1 (crystallin beta-gamma domain containing 1)
- ANXA3 (annexin A3)
- NRIP1 (nuclear receptor interacting protein 1)
- CCDC28A (coiled-coil domain containing 28A)
- POLR1D (RNA polymerase I and III subunit D)
- PITPNC1 (phosphatidylinositol transfer protein cytoplasmic 1)
- BTG1 (BTG anti-proliferation factor 1)
- SLC6A14 (solute carrier family 6 member 14)
- MLPH (melanophilin)
- ID4 (inhibitor of DNA binding 4)
- SMAD3 (SMAD family member 3)
- STC1 (stanniocalcin 1)
- TFPI (tissue factor pathway inhibitor)
- EIF3D (eukaryotic translation initiation factor 3 subunit D)
- MARF1 (meiosis regulator and mRNA stability factor 1)
- PTPN12 (protein tyrosine phosphatase non-receptor type 12)
- LXN (latexin)
- NUCB2 (nucleobindin 2)
- RND3 (Rho family GTPase 3)
- PLIN2 (perilipin 2)
- TBC1D9 (TBC1 domain family member 9)
- DAPK1 (death associated protein kinase 1)
- MGLL (monoglyceride lipase)
- RAP1GAP (RAP1 GTPase activating protein)
- CTSL (cathepsin L)
- CDKN1A (cyclin dependent kinase inhibitor 1A)
- CTSS (cathepsin S)
- ITGA6 (integrin subunit alpha 6)
- FZD5 (frizzled class receptor 5)
- KLF6 (KLF transcription factor 6)

Decreased expression (130):
- DDX3Y (DEAD-box helicase 3 Y-linked)
- ACAT1 (acetyl-CoA acetyltransferase 1)
- SPON1 (spondin 1)
- RFC4 (replication factor C subunit 4)
- TCL1A (TCL1 family AKT coactivator A)
- LSM5 (LSM5 homolog, U6 small nuclear RNA and mRNA degradation associated)
- TMEM97 (transmembrane protein 97)
- CX3CR1 (C-X3-C motif chemokine receptor 1)
- TYMS (thymidylate synthetase)
- DTL (denticleless E3 ubiquitin protein ligase adapter)
- GINS1 (GINS complex subunit 1)
- NOLC1 (nucleolar and coiled-body phosphoprotein 1)
- NUSAP1 (nucleolar and spindle associated protein 1)
- PPIC (peptidylprolyl isomerase C)
- PDE10A (phosphodiesterase 10A)
- PTGIS (prostaglandin I2 synthase)
- KRT14 (keratin 14)
- DEGS1 (delta 4-desaturase, sphingolipid 1)
- IGHD (immunoglobulin heavy constant delta)
- MPZL1 (myelin protein zero like 1)
- NFIB (nuclear factor I B)
- EIF5A (eukaryotic translation initiation factor 5A)
- SORBS1 (sorbin and SH3 domain containing 1)
- MCM4 (minichromosome maintenance complex component 4)
- RANBP1 (RAN binding protein 1)
- PKM (pyruvate kinase M1/2)
- CTSH (cathepsin H)
- TMPO (thymopoietin)
- KRT5 (keratin 5)
- PCNA (proliferating cell nuclear antigen)
- CRISPLD2 (cysteine rich secretory protein LCCL domain containing 2)
- CYCS (cytochrome c, somatic)
- RGS5 (regulator of G protein signaling 5)
- CCND2 (cyclin D2)
- RTN1 (reticulon 1)
- ST7 (suppression of tumorigenicity 7)
- HSPE1 (heat shock protein family E (Hsp10) member 1)
- CDC7 (cell division cycle 7)
- RECK (reversion inducing cysteine rich protein with kazal motifs)
- ITGB1BP1 (integrin subunit beta 1 binding protein 1)
- PARP1 (poly(ADP-ribose) polymerase 1)
- ICMT (isoprenylcysteine carboxyl methyltransferase)
- KCTD12 (potassium channel tetramerization domain containing 12)
- CDC42 (cell division cycle 42)
- DCN (decorin)
- CDC25A (cell division cycle 25A)
- KRT15 (keratin 15)
- IGHM (immunoglobulin heavy constant mu)
- HSPA1A (heat shock protein family A (Hsp70) member 1A)
- SDF2L1 (stromal cell derived factor 2 like 1)
- ALDH2 (aldehyde dehydrogenase 2 family member)
- TCF4 (transcription factor 4)
- PYCR1 (pyrroline-5-carboxylate reductase 1)
- ZWINT (ZW10 interacting kinetochore protein)
- SRM (spermidine synthase)
- NVL (nuclear VCP like)
- C1QBP (complement C1q binding protein)
- MTA1 (metastasis associated 1)
- SPINT2 (serine peptidase inhibitor, Kunitz type 2)
- HLA-DQB1 (major histocompatibility complex, class II, DQ beta 1)
- FEN1 (flap structure-specific endonuclease 1)
- LUM (lumican)
- PLN (phospholamban)
- ADH1B (alcohol dehydrogenase 1B (class I), beta polypeptide)
- TPSAB1 (tryptase alpha/beta 1)
- PHGDH (phosphoglycerate dehydrogenase)
- EBP (EBP cholestenol delta-isomerase)
- FBLN1 (fibulin 1)
- PNP (purine nucleoside phosphorylase)
- HLA-DQA1 (major histocompatibility complex, class II, DQ alpha 1)
- NME1 (NME/NM23 nucleoside diphosphate kinase 1)
- UBE2S (ubiquitin conjugating enzyme E2 S)
- SKIC8 (SKI8 subunit of superkiller complex)
- DPT (dermatopontin)
- MFAP4 (microfibril associated protein 4)
- ADIRF (adipogenesis regulatory factor)
- RRM2 (ribonucleotide reductase regulatory subunit M2)
- RGS13 (regulator of G protein signaling 13)
- NAT1 (N-acetyltransferase 1)
- CLU (clusterin)
- SCD (stearoyl-CoA desaturase)
- FCER1A (Fc epsilon receptor Ia)
- BIRC5 (baculoviral IAP repeat containing 5)
- CILP (cartilage intermediate layer protein)
- NPTX2 (neuronal pentraxin 2)
- HSPH1 (heat shock protein family H (Hsp110) member 1)
- COL14A1 (collagen type XIV alpha 1 chain)
- BCHE (butyrylcholinesterase)
- PGRMC1 (progesterone receptor membrane component 1)
- EFS (embryonal Fyn-associated substrate)
- GINS2 (GINS complex subunit 2)
- LIMCH1 (LIM and calponin homology domains 1)
- NOP56 (NOP56 ribonucleoprotein)
- UBR7 (ubiquitin protein ligase E3 component n-recognin 7)
- PRMT1 (protein arginine methyltransferase 1)
- MYBL2 (MYB proto-oncogene like 2)
- MLEC (malectin)
- JCHAIN (joining chain of multimeric IgA and IgM)
- SLBP (stem-loop histone mRNA binding protein)
- CDK1 (cyclin dependent kinase 1)
- ABAT (4-aminobutyrate aminotransferase)
- PCLAF (PCNA clamp associated factor)
- CKS2 (CDC28 protein kinase regulatory subunit 2)
- ASS1 (argininosuccinate synthase 1)
- TPSB2 (tryptase beta 2)
- ATP6V0E2 (ATPase H+ transporting V0 subunit e2)
- MYCBP (MYC binding protein)
- HIGD1A (HIG1 hypoxia inducible domain family member 1A)
- CCL19 (C-C motif chemokine ligand 19)
- FASN (fatty acid synthase)
- DHCR24 (24-dehydrocholesterol reductase)
- PRKAR2B (protein kinase cAMP-dependent type II regulatory subunit beta)
- MELK (maternal embryonic leucine zipper kinase)
- PTGDS (prostaglandin D2 synthase)
- H2AX (H2A.X variant histone)
- ECM2 (extracellular matrix protein 2)
- ASPN (asporin)
- SMC4 (structural maintenance of chromosomes 4)
- DHCR7 (7-dehydrocholesterol reductase)
- ASNS (asparagine synthetase (glutamine-hydrolyzing))
- CCNA2 (cyclin A2)
- PPIF (peptidylprolyl isomerase F)
- SUV39H1 (SUV39H1 histone lysine methyltransferase)
- FH (fumarate hydratase)
- TFAP2B (transcription factor AP-2 beta)
- C3 (complement C3)
- CXCL13 (C-X-C motif chemokine ligand 13)
- IRF4 (interferon regulatory factor 4)
- EFEMP1 (EGF-like fibulin extracellular matrix protein 1)
- CXCL12 (C-X-C motif chemokine ligand 12)
